# MAPK7

Organism: Homo sapiens
Source: Harmonizome dataset CM4AI KOLF21J CRISPRi Gene Perturbation Atlas
Set type: gene perturbation
Association: gene-gene perturbation associations by differential expression of gene A following perturbation of gene B
Measurement: gene expression by RNA-seq

mitogen-activated protein kinase 7. The protein encoded by this gene is a member of the MAP kinase family. MAP kinases act as an integration point for multiple biochemical signals, and are involved in a wide variety of cellular processes such as proliferation, differentiation, transcription regulation and development. This kinase is specifically activated by mitogen-activated protein kinase kinase 5 (MAP2K5/MEK5). It is involved in the downstream signaling processes of various receptor molecules including receptor type kinases, and G protein-coupled receptors. In response to extracelluar signals, this kinase translocates to cell nucleus, where it regulates gene expression by phosphorylating, and activating different transcription factors. Four alternatively spliced transcript variants of this gene encoding two distinct isoforms have been reported. [provided by RefSeq, Jul 2008] (NCBI Entrez Gene Database, 5598)

Increased expression (212):
TLR8 SRL CFHR3 LAPTM5 FOLR1 SRMS RBM10 TNFRSF13B TIFAB ASB15 SLC26A9 FAM153A KLF14 SIM2 GOLGA7B ULBP1 FCGR2B TNFRSF14 ERVFRD-1 PTGDR2 REXO2 ZNF436 PLCXD3 CTRC XAF1
SKOR1 PERM1 PAX6 VEZF1 PECAM1 ARSF OR2AJ1 COX17 CELA1 LACTBL1 TMEM191B ADTRP IGFL3 SPINK6 TMEM176B ERV3-1 MAGEA2 FGL1 NDST4 PGBDF PPP1R18 BLK IL2RB LOC124906892 RTL5
TLCD3B MINAR2 CCDC198 DEPP1 TMEM275 ERVW-1 CES4A ST6GALNAC1 TAS2R60 SLC49A3 ODAPH SPMIP1 OR56B2 FAM237A ADAMTSL4-AS2 NHERF4 H2BK1 SMIM45 H3C14 OR52P1 CIBAR2 RHCG SMLR1 GPR84 UTS2
NR0B1 MS4A13 S100B CCR4 PIWIL3 PRR18 C1QTNF8 SH3TC1 SOAT2 LRRN4CL ABCC11 NEURL3 PAPOLB BDKRB1 MYEOV FOXC1 RASD1 ABCA8 MS4A5 MROH5 TPTE CD177 DCLK1 LCN1 OR1M1
SERINC4 NIPAL4 AKNAD1 SLC6A13 HUS1B IL36R CCDC185 HHATL AQP8 CIDEA SMYD1 BLID WDHD1 APOH VAX2 CCDC158 MRLN KLHL6 AQP9 SERPINA6 SERPINA5 SLC38A3 PSG5 CYP2D6 MYADML2
FAIM2 GBX1 NPY2R GOLGA8M RIIAD1 PHACTR3 CTSF GPR68 IL19 DHH CER1 C8orf89 PCDHA10 LRRC15 CHIT1 CALR3 ITGB3 TSPYL6 BCL2A1 OR13A1 TGM4 HEPN1 TAS2R46 SLC38A11 AHSG
DNAH8 PGR TMEM88 UBASH3A PMCH BTBD18 SOST C5orf46 CLEC2A GRM6 PITX2 GGN ADRA1B CARNS1 POTEC AMER3 GCM1 PPY VSX1 ATP6V0D2 PRDM12 PTGS2 NUTM2F KLLN LST1
PKIB C13orf42 CELA2B AGL GFOD1 ATOH7 C2orf72 AQP7 CUX2 SLC37A2 MED6 ISLR2 KIF11 PCM1 LAMTOR5 CNGB1 TMPRSS13 FAM221A HECTD2 PTK2 MRPL4 SLC22A6 HSPA8 ZNF23 PLBD1
DENND2B PCSK1N CHIC1 FERMT1 BAIAP2L1 GOLIM4 LRSAM1 PLXNA2 TRIP4 GPD1L SMIM12 SPEG

Decreased expression (77):
- PAX7 (paired box 7)
- PTK6 (protein tyrosine kinase 6)
- GPR3 (G protein-coupled receptor 3)
- MYL5 (myosin light chain 5)
- ASCL3 (achaete-scute family bHLH transcription factor 3)
- NPIPB9 (nuclear pore complex interacting protein family member B9)
- MMP12 (matrix metallopeptidase 12)
- KCTD4 (potassium channel tetramerization domain containing 4)
- SYT13 (synaptotagmin 13)
- LY86 (lymphocyte antigen 86)
- TBC1D22A (TBC1 domain family member 22A)
- SOWAHB (sosondowah ankyrin repeat domain family member B)
- GABRA5 (gamma-aminobutyric acid type A receptor subunit alpha5)
- CMBL (carboxymethylenebutenolidase homolog)
- HSBP1L1 (heat shock factor binding protein 1 like 1)
- ASCC2 (activating signal cointegrator 1 complex subunit 2)
- EIF4G3 (eukaryotic translation initiation factor 4 gamma 3)
- QRICH1 (glutamine rich 1)
- DNAJC5G (DnaJ heat shock protein family (Hsp40) member C5 gamma)
- ZCCHC3 (zinc finger CCHC-type containing 3)
- PLOD1 (procollagen-lysine,2-oxoglutarate 5-dioxygenase 1)
- TFEB (transcription factor EB)
- QSOX1 (quiescin sulfhydryl oxidase 1)
- ALKBH2 (alkB homolog 2, alpha-ketoglutarate dependent dioxygenase)
- RELN (reelin)
- ANKRD55 (ankyrin repeat domain 55)
- GMCL1 (germ cell-less 1, spermatogenesis associated)
- CBLL1 (Cbl proto-oncogene like 1)
- MYOCOS (myocilin opposite strand)
- PCDHAC2 (protocadherin alpha subfamily C, 2)
- CBLIF (cobalamin binding intrinsic factor)
- CYS1 (cystin 1)
- DDX11 (DEAD/H-box helicase 11)
- FAM209B (family with sequence similarity 209 member B)
- SAMD15 (sterile alpha motif domain containing 15)
- MYH15 (myosin heavy chain 15)
- EXOC3L1 (exocyst complex component 3 like 1)
- EDN3 (endothelin 3)
- TTYH3 (tweety family member 3)
- NACA2 (nascent polypeptide associated complex subunit alpha 2)
- RSAD2 (radical S-adenosyl methionine domain containing 2)
- ATP9B (ATPase phospholipid transporting 9B)
- RASGEF1B (RasGEF domain family member 1B)
- GRIK5 (glutamate ionotropic receptor kainate type subunit 5)
- TMEM229A (transmembrane protein 229A)
- CALHM2 (calcium homeostasis modulator family member 2)
- PTPRU (protein tyrosine phosphatase receptor type U)
- TENM3 (teneurin transmembrane protein 3)
- DRC2 (dynein regulatory complex subunit 2)
- ADSS2 (adenylosuccinate synthase 2)
- TPD52 (tumor protein D52)
- CHORDC1 (cysteine and histidine rich domain containing 1)
- KIFAP3 (kinesin associated protein 3)
- PPM1N (protein phosphatase, Mg2+/Mn2+ dependent 1N (putative))
- ASB14 (ankyrin repeat and SOCS box containing 14)
- PMPCB (peptidase, mitochondrial processing subunit beta)
- UBQLN4 (ubiquilin 4)
- TTPA (alpha tocopherol transfer protein)
- H3C4 (H3 clustered histone 4)
- PPP3CA (protein phosphatase 3 catalytic subunit alpha)
- SDR42E2 (short chain dehydrogenase/reductase family 42E, member 2)
- ACSS3 (acyl-CoA synthetase short chain family member 3)
- ZNF699 (zinc finger protein 699)
- SRP68 (signal recognition particle 68)
- ERC2 (ELKS/RAB6-interacting/CAST family member 2)
- GMPR2 (guanosine monophosphate reductase 2)
- HIP1 (huntingtin interacting protein 1)
- NME9 (NME/NM23 family member 9)
- BEND4 (BEN domain containing 4)
- BATF2 (basic leucine zipper ATF-like transcription factor 2)
- EDN1 (endothelin 1)
- NUDT21 (nudix hydrolase 21)
- NDN (necdin, MAGE family member)
- CPSF6 (cleavage and polyadenylation specific factor 6)
- TCEAL9 (transcription elongation factor A like 9)
- SPDL1 (spindle apparatus coiled-coil protein 1)
- CCDC33 (coiled-coil domain containing 33)
